Gene set: Transriptional Recovery Fbxw7 Counterpart GSE57397 2
Species: Homo sapiens
Database: Enrichr library RNAseq Automatic GEO Signatures Human
Study: GSE57397
Set type: genes differentially expressed between conditions of a GEO RNA-seq study

Up-regulated or higher (249):
RP11-466H18.1, ELOA, ID3, UTP15, LARP4, LAMA2, UTY, CEBPZ, SMC2, DDX10, MIS18BP1, SASS6, SMC3, TDG, AC009065.1, ZC3H11B, NUP107, PLK2, U2SURP, PRDM2, PIK3C2A, PRF1, UNC5C, FLVCR1, PER3,
PDE4D, TXLNGY, LYAR, SPRR2D, TGS1, COL12A1, ZBED2, SMN2, CDK6, LARGE1, RDH10, NECTIN3, ANKRD36BP1, CDC23, EIF5A2, MUC13, CPAP, DUSP11, ANKRD33B, RFK, UTRN, CPM, OGFRL1, KRT23, TMX3,
F3, WNT16, NUP58, SNRPGP2, HP1BP3, PODXL2, SLC5A5, RP11-61N20.3, CAMK2D, NOL10, BMP4, DGKE, MPP7, GK5, PNISR, PTP4A1, SH3RF2, RP11-598P20.5, GTF2IP4, GCFC2, KNTC1, TFRC, POLR3G, KDM5D, AGRN,
CYP24A1, NRG1, RSF1, USP45, AC010970.2, FXR2, TRIB2, AREG, SPCS2P4, CCAR1, CDC42SE2, UBE2SP1, SEMA3A, CTNNAL1, HNRNPA3P6, CHPT1, DDX3Y, GUCY1A2, CARNMT1, SELENOI, TNKS2, CDC42BPA, RP11-3J10.7, RESF1, EXOSC9,
ZFY, HNRNPH1, AC012314.1, ATL2, ZDHHC2, ABCE1, AC114755.7, ERI2, LMO7, MBD4, PNPT1, ANKRD12, CHD1, MORC2, TICAM2, IRS1, MSX1, FGFBP1, SMC6, PHIP, SPATA18, SLC7A2, ZNF644, OPN3, PHLDB2,
MTM1, USP9Y, PUS7L, IDI1, SLF2, RP11-1012A1.4, EIF1AY, BMP2, PALM2AKAP2, SYTL2, TIMM17B, CEP295, NR5A2, PARD6B, MARCKSL1, KIF20B, STK17A, TPP1, AQR, SSR1, CDK11B, BRIX1, FABP5P7, RNF43, SGK1,
TBPL1, PRKAA2, PLEKHA6, PUS7, VCAN, TIGAR, OTUD3, CSTF3, DBF4, KIF21A, AC012314.2, SEMA3C, CBFB, AC013461.1, NIPAL1, MIA3, TMEM200A, PPIG, COL9A3, B3GALT1, PSME4, UTP20, MAPK6, SGO1, RRP15,
ZNF100, KIF14, RP11-15K19.2, STARD4, RPLP0P2, DKK1, AC255361.1, LIN9, BLTP3A, BOLA2, PDE8A, AC012314.4, AC009274.6, ANXA10, AC012314.6, COX20P1, TENT5A, LZIC, AC012314.5, NPNT, RASA2, PCF11, SATB2, ROCK2, NEMP1,
ATG2B, DDIAS, TM4SF18, VWA3A, VASP, GLIS3, GREB1L, CLIC4, WWC2, KAZN, CENPC, WDR75, PWWP3B, SLC30A10, CCDC138, BTG3, SKI, HAUS6, LTV1, PIP4K2A, RPS4Y1, RP11-74E24.2, ZNF736P9Y, TFAM, IREB2,
CEP55, NOL9, DHX57, DNAJC10, RNF128, ANTXR2, IL1R1, SERPINB5, SRRM1, ETV1, TNFSF4, PNRC2, DDX21, NOC3L, SINHCAFP3, SRPK1, KCNH8, TFB2M, MPHOSPH6, MPHOSPH10, ANKIB1, DDI2, SERBP1P1, AC012314.3

Down-regulated or lower (250):
AARSD1, ABCA3, ABCC3, ACAA1, ADGRF1, ADGRG1, AHNAK, AHNAK2, AKR1A1, ALDOC, ANAPC11, ANXA2, AP1M2, AP2A2, AP2S1, APRT, ARAF, ARF5, ASL, ASNS, ASS1, ATOX1, ATP5ME, ATP6V0E2, B3GNT3,
BLOC1S1, BLVRB, BOP1, BSPRY, C12orf57, C19orf48P, C6orf132, CABLES2, CAPG, CASP4, CAV1, CGREF1, CHID1, CIAO2B, CLDN4, COG4, COPA, COX4I1, COX6A1, CPVL, CST6, CTD-2207O23.3, CTD-2287O16.3, CYC1, DALRD3,
DBNL, DCTN3, DDIT3, DDIT4, DEF8, DEXI, DNPH1, DUSP23, EEF1D, EHF, EIF3G, EIF3K, EIF4EBP1, ELFN2, ENC1, EPN1, EPN3, ERGIC3, ETFB, ETHE1, ETV5, EXOSC4, FIS1, FLOT1, FTH1,
GAMT, GCAT, GJB3, GPRC5A, GPT2, GPX1, GPX4, GRHL2, GSDMD, GSTZ1, GUK1, HPCAL1, HSD17B10, HSPB1, IFITM2, IFITM3, IGSF9, IMP3, IQANK1, KIAA0513, KRT18, KRTCAP2, LGALS1, LRP10, LSM12P1,
MAP1B, MBD3, MBNL2, MCRIP1, MEIOSIN, MFSD12, MRPL53, MRPS18A, MTHFD1, MTRNR2L11, MXD4, MYC, MYL12BP3, MYL9, MZT2A, MZT2B, NAPRT, NARF, NBDY, NDRG1, NDUFA11, NDUFA13, NDUFA3, NDUFA9, NDUFAF3,
NDUFAF8, NDUFB11, NDUFS5, NDUFS6, NHP2, NICOL1, NME1, NOSIP, NPC2, NQO1, NQO2, NR2F1, NSMCE1, NT5DC2, ORMDL2, OVCA2, P2RY11, P4HTM, PAFAH1B3, PCDH1, PCK2, PEG10, PHGDH, PKIB, PLAU,
PMM1, PNPLA6, POLD4, POLR2I, POLR2L, PPL, PPP1R13L, PRSS3, PSMB7, PSMC3, PTCD1, PTRHD1, PYCR1, PYCR3, RAB25, RAB26, RABAC1, RAMP1, RBBP8NL, RBCK1, RBP1, RBP7, REEP6, REX1BD, RING1,
RNASEH2A, RNF123, RNF181, RNF213, ROMO1, RP11-1035H13.3, RP11-159J3.1, RP11-34P1.2, RPL26, RPL27, RPL28, RPL3, RPL30, RPL32, RPL37, RPL41, RPL8, RPLP0, RPLP1, RPLP2, RPS14, RPS18, RPS28, RPS5, S100A14,
S100A2, SAMD12, SARS1, SAT1, SCAF4, SERPINE1, SIVA1, SLC23A2, SLC52A2, SMAD3, SMG1P5, SMIM3, SMURF2, SNRNP25, SSR4, STING1, SUPT6H, SYNPO, TENM3, TGIF1, TIAM1, TJP3, TK1, TMEM205, TOP1MT,
TP53, TRAPPC5, TRIB3, TRIM72, TRIOBP, TRNP1, TUBA1A, TWF2, UBA52, UBE2L6, UPP1, UQCRH, UROD, VAT1, VGF, VPS28, WBP1, WDR13, WDR54, WDR83OS, ZACN, ZBED3, ZFTRAF1, ZNF704, ZP3
